Organism: Homo sapiens
Source: Enrichr library HDSigDB Human 2021
Set type: gene signatures collected for Huntington's disease research
Resource: https://www.hdinhd.org/

Genes (93):
RAB27B, WDR47, KCNAB1, TUSC3, RNF128, PPM1E, BEX1, PLK2, PTPRO, GPR85, ADGRB3, DNAJC6, PLXNC1, ADGRL3, NUDT11, PLEKHB2, CADPS, CDO1, NSG2, ELAVL2, CCDC6, ACTR3B, NAV3, CNKSR2, PDYN,
DNAJC12, RFK, SORCS3, SLITRK5, CD24, SCN3A, IL13RA2, YWHAZ, OXCT1, KIAA0319, DMXL2, DNAJA4, PHLPP2, TERF2IP, SEH1L, RBP4, MPPED2, PLPPR4, SNCA, PKIA, SNX10, ASTN1, ARMCX2, ERC2, DKK3,
ST6GALNAC5, ANO3, MMD, SSTR1, BEX2, TBPL1, PGRMC1, HSP90AB3P, FGF13, CDH9, EPHA7, RRAGB, BDNF, RASGRP1, PEG10, CCDC28A, CNIH3, NUDT10, HTR2C, PCDH8, OPA1, NETO2, HSP90AB1, CDH10, PPP2R5C,
B3GALNT1, GSPT2, PID1, ACP1, PTPRR, TRIM36, GABRA5, CNR1, GRM5, MYRIP, PPP4R4, SYNJ1, ANKRD6, MAPK1, SRD5A1, LGALS8, PCLO, SLC8A1

Gene set: Neuron Gene Module M13 From Human Brain PMID20616000
Study: PMID:20616000
